# CPC008 PC3 24H-vu0365121-1-10.0

Organism: Homo sapiens
Source: Enrichr library LINCS L1000 Chem Pert
Set type: genes differentially expressed after treatment with a drug or compound
Resource: https://clue.io/

Up-regulated or higher (18):
- FAM149B1 (family with sequence similarity 149 member B1)
- HLA-DRA (major histocompatibility complex, class II, DR alpha)
- DRAM1 (DNA damage regulated autophagy modulator 1)
- SMNDC1 (survival motor neuron domain containing 1)
- CCDC30 (coiled-coil domain containing 30)
- AVEN (apoptosis and caspase activation inhibitor)
- APMAP (adipocyte plasma membrane associated protein)
- APOE (apolipoprotein E)
- HOMER2 (homer scaffold protein 2)
- EMC7 (ER membrane protein complex subunit 7)
- ARHGEF6 (Rac/Cdc42 guanine nucleotide exchange factor 6)
- CDC14B (cell division cycle 14B)
- VAV3 (vav guanine nucleotide exchange factor 3)
- PTK2B (protein tyrosine kinase 2 beta)
- ASB4 (ankyrin repeat and SOCS box containing 4)
- AQP1 (aquaporin 1 (Colton blood group))
- NPR1 (natriuretic peptide receptor 1)
- ANXA11 (annexin A11)

Down-regulated or lower (4):
ACOX1, IGFALS, MYL9, NRP1
